KM-03949SC
Homo sapiens, Enrichr library LINCS L1000 Chem Pert Consensus Sigs

Set type: genes differentially expressed after treatment with a drug or compound
Resource: https://maayanlab.cloud/sigcom-lincs/#/Download

Up-regulated or higher (241):
ACKR1, ADGRG6, ADGRL4, ADIRF, AKR1C1, AKR1C2, AKR7A3, AMOTL2, AOC1, APOD, APOLD1, AREG, ARG2, ARHGEF2, ARMCX2, ASNS, ATF3, ATF4, ATP1B3, ATP8B1, BANK1, BIRC3, BMP2, BMP6, CA2,
CAST, CBS, CCL20, CCR7, CD36, CD55, CD93, CDKN1A, CDKN1B, CEBPG, CEMIP, CHAC1, CHIC2, CIRBP, CLDN3, COL9A2, COLGALT2, CPE, CTBP2, CTH, CTSE, CTSK, CXCL1, CXCL12, CXCL14,
CXCL2, CXCL8, CYTIP, DDIT3, DDIT4, DDX21, DLC1, DNMBP, DUSP6, DYRK3, EGR1, EIF4EBP1, EPHA2, EPS8, ESYT1, F2RL1, FABP4, FABP5, FBXW12, FCGBP, FGF2, FGR, FOSB, FOSL1, G0S2,
GABPB1, GADD45A, GALC, GDF15, GEM, GMDS, GNG11, GOLGA8H, GOT1, GPX2, GRB10, GREM1, GUSB, HBB, HBEGF, HERPUD1, HEY1, HK2, HLA-B, HLA-C, HLA-F, HMG20B, HMGA1, HMOX1, HPCAL1,
HSPA6, ICAM2, ID1, IER5, IFI27, IFRD1, IGF2BP2, IGFBP4, IGFBP5, IKZF1, IL6, IMPDH2, INHBE, ITGA6, ITIH5, IVNS1ABP, KCNJ2, KLF2, KLF3, KLF4, LARP6, LIF, LPL, LSM5, LXN,
LYZ, MAFF, MAP1LC3B, MECOM, MFSD12, MKNK2, MPC1, MT1M, MTHFD2, MTMR2, MUC5AC, MYC, NAV2, NFIL3, NID2, NOTCH2NLA, NPDC1, NR4A1, NT5E, NTRK2, ODC1, OLFM4, PCK2, PDGFA, PDLIM4,
PDZRN3, PER1, PHC2, PHGDH, PHLDA1, PITPNC1, PLBD1, PLEKHM1, PLPP3, PLS3, PMAIP1, POLG2, POU2AF1, PPP1R15A, PSAT1, PTPRN2, PTX3, R3HDM4, RAPGEF3, RASIP1, RCAN1, RELB, RETREG1, RGS1, RGS16,
RGS4, RIPK2, RND3, RPL36, RPS6KA2, RRAGC, SASH1, SCUBE2, SEL1L, SELE, SERPINE1, SGK1, SHB, SHMT2, SKAP2, SLC27A3, SLC2A3, SLC35E3, SLC35G2, SLC38A1, SLC38A2, SLC3A2, SLC7A1, SLC7A11, SPINK1,
SPRY2, SPTLC2, SRPX, STC1, STC2, SWAP70, TCF7, TES, TESC, TFF1, TFF3, TFPI2, TGIF1, THBD, THBS1, TMEM176A, TMEM176B, TNFAIP6, TNFRSF10B, TNFRSF11B, TNFRSF1B, TNIP1, TP53, TRIM8, TRPV2,
TSC22D3, TUBB2B, UCHL1, UPP1, VPS28, VWF, WDR45, WIPI1, WSB1, XBP1, XPOT, ZFAND1, ZFP36, ZNF160, ZNF721, ZNF84

Down-regulated or lower (248):
PRKCA, ID2, SCD, SELENOP, CALD1, NEDD4, PSMD3, BBOX1, COL4A5, PNPLA3, GBP2, SHCBP1, PLK1, MKNK1, HMGCR, LTF, HJURP, IDI1, GABRE, METRN, UQCRFS1, REEP1, KMO, GSTA4, MTA1,
IFI44L, DHFR, NXT2, IL18, TMOD1, ARHGDIB, OBSL1, SORBS1, TK1, ALDH7A1, FASN, TPM4, TNIK, GUCY1B1, AKAP7, PCNA, MTTP, TARP, MKI67, FDPS, SLC26A2, GAS1, KIFAP3, CLCA2, CETN2,
SCARA3, PLP1, GATM, NDUFA8, SERPINB2, OLR1, HOMER3, GRIA2, MSMO1, ANOS1, PDZD2, HP, ME1, TNFSF10, TIMM17A, BRINP3, IFITM3, BCL11B, KIF23, PAK1, PDLIM3, DTX4, SKP2, STK26, MAD2L1,
GINS1, CLIC3, FASTKD5, SLPI, ATP5MF, FDFT1, SMIM8, COL4A6, PSMD2, SRC, AQP4, PPP5C, DHCR24, PBK, EFR3A, GBP1, SUB1, ACACA, IDH2, C1S, TRIM32, SPC25, KLK8, NUSAP1, FNBP1,
CCNF, NSDHL, ADA, MAFB, PSMD10, TRIM14, PLN, ALDH1A1, BCHE, TMEM14A, FGFR3, DHCR7, SMARCD3, KLK5, CYP51A1, DAPK1, SOX11, RASL12, CYB5A, MEIS1, SPON1, TRAPPC3, SETMAR, MCM6, CFB,
NEK2, CD14, CASP8, CSRP1, CPD, CNTNAP2, RBP1, GLUL, WT1, RGS13, NEIL3, TTK, S100A7, TNNT1, NTS, S100A9, KLHL23, ASPM, MYD88, LSS, MCM10, SLC1A3, KIF20A, FADS2, SERPING1,
IGSF3, HS3ST1, C7, INSIG1, IL1RAP, GPRC5B, CLU, CALR, LAPTM4B, GLO1, CCNA2, SLC2A5, ZBED1, RRM2, PCLAF, RACGAP1, CD99, CEP55, ATP2B4, BIRC5, IFITM2, TMEM100, SMC1A, ENC1, SNX10,
HPGD, NHERF1, MATN2, CSF1R, NAT1, ASF1B, CDC42EP4, CYBB, AGT, AP2M1, ACOX2, ARHGEF3, CDKN3, HOPX, SORL1, AK4, VTCN1, E2F8, C3, EMP3, TPX2, TUBA4A, SLC27A2, HMGCS1, MS4A3,
MSRB2, PRKCB, GTSE1, S100A8, CYFIP1, SLC15A2, RXRA, DLGAP5, SLC1A1, EFNA1, SYBU, SQLE, PBX1, DMD, GSDME, CDCA3, MRPS2, RARRES1, MMP9, NT5DC2, NME5, PON2, LYPD1, DBI, TUBB4B,
AURKA, STMN1, ST6GAL1, NYNRIN, QPRT, CES1, AMACR, ABCG2, KIF4A, TUBB, NSG1, FEN1, CP, RPA1, CKS2, IFITM1, ANP32E, PRC1, ELP1, SERPINA3, HMMR, PKM, IFT81
